# STA-5326

Organism: Homo sapiens
Source: Harmonizome dataset LINCS L1000 CMAP Chemical Perturbation Consensus Signatures
Set type: small molecule perturbation
Association: gene-small molecule associations by differential expression of gene following small molecule perturbation
Measurement: gene expression by L1000 assay

Increased expression (1):
- ALDOC (aldolase, fructose-bisphosphate C)
